Translating Situ Mesenchymal-Rich Microenvironment GSE43306 1
Homo sapiens, Enrichr library RNAseq Automatic GEO Signatures Human

Study: GSE43306
Set type: genes differentially expressed between conditions of a GEO RNA-seq study

Up-regulated or higher (250):
TECR, HSPA5, CD151, CCBE1, PPP1R15A, LTBR, CRIM1, CERCAM, HEG1, RND3, ADAMTSL4, IL6, SLC17A9, MED25, MICA, HLA-E, TUFT1, ESAM, DDRGK1, NCF2, NOG, PTPRM, NME1-NME2, SORBS3, SGMS1,
LRP5, CD46, YIPF3, SELENOS, CYBRD1, UQCRFS1P1, TUSC3, MAFK, PLAT, SCARB1, GPRC5A, MBOAT7, ITGB2, DSG2, HYOU1, PLTP, ESM1, PEMT, TMBIM1, IGFBP3, HOXB9, MTRNR2L1, CARD11, TMED9, DUSP1,
DDIT4, P4HA1, ANO10, CTSC, PTGS2, MMP11, THEM6, ITPR3, HK2, RUSC2, EFEMP1, TMC6, TRAM2, ITGA3, C6orf89, CERS2, CTSH, NCEH1, LPCAT4, EPS8L2, C6orf132, SPAG4, FSTL3, SEMA3F, P2RX5,
SLC3A2, AXL, KTN1, COL8A1, ASS1, SEMA4B, EGFR, FLT1, RAB11FIP1, PROSER2, SDF4, TMED7, LIMCH1, PTDSS1, ARHGEF18, SLC7A5, LGR4, PRDM9, SERPINE1, TM9SF4, UBR4, PRKCSH, ANXA8, AVPI1, TBC1D2,
ECE1, FSTL1, PLCB4, ADAM9, P4HTM, UNC93B1, EDIL3, TMEM256-PLSCR3, TAGLN, SPNS2, F11R, CREB3L1, SLC8B1, MYADM, ADM, TRAP1, DSP, TMEM184B, COL4A2, GRN, KLC3, MTRNR2L8, ITGA5, MARCHF4, C5orf46,
CSRNP1, RASD1, ITGB4, FADS2, CITED2, TNFSF15, ZNF777, SLC7A2, DNAJB9, SERINC2, TTC9, LOX, SLC2A1, WWC1, PNMA2, SCD, PFKL, SH2D5, RAB30, TMBIM6, MCAM, FADS1, BSG, USF2, SACK1A,
FADS3, SREBF1, SERPINH1, ADAMTS1, MYC, MYO7B, KISS1, CLDN7, INSIG1, CEBPD, PCDH1, AGR2, ABL2, BBC3, FLII, SLC16A3, UGCG, CD55, TMEM132A, PCK2, PCSK9, EXT1, HMOX1, SLC44A2, ADGRG6,
PTPRF, P4HB, F2RL1, SIGMAR1, CLK1, DNASE1L1, MGAT4B, BAIAP2, PEAR1, GEM, SYNGR2, TPBG, ICAM2, MXRA8, PSG4, CYB5R3, PLOD2, CLPTM1, HES4, TGFBR3L, FTL, SLC1A5, CNNM4, PKP3, CD9,
CD44, FCHO1, F3, MGLL, TWSG1, DNAJB11, NPC1, MTRNR2L12, RRAD, NDOR1, PRSS23, NR4A1, SF3A2, KIRREL3, OSMR, NTN4, THAP12P8, IFITM1, COL4A1, GRINA, CALU, EML2, NUP210, NUCB1, CTSZ,
SLC2A3, LOXL2, DHCR7, GCNT1, DYSF, SLC17A5, NFKB2, CTIF, CORO1B, ADAMTS6, LRRC20, ERGIC1, MYL9, DGAT1, ITPRIP, P4HA2, MFGE8, ALG3, CLU, DKK1, NFATC2, ANO6, ATP13A2, PIGT, CRELD1

Down-regulated or lower (250):
PLRG1, DUSP6, UBE2V2, HMGN1, CTD-2021K4.1, SLC20A1, RFC5, PYURF, RBMXL1, HMGN2, RBBP4, G0S2, YAE1, NAP1L3, IMMP1L, BTF3L4, TOX2, MARCKSL1, MAT2B, ANKMY2, BDH2, FBXO43, KIF2C, SYNJ2, UPRT,
APIP, NUP35, HDDC2, SVIP, TRIM38, TRIL, HNMT, MIS18A, TZMP1, CPE, SIX1, MRFAP1L1, NR2F1, SYNJ2BP-COX16, NSMCE4A, RBM12, ARFIP1, BLOC1S4, HMGB2, COX16, GMFG, GAR1, TCEAL8, TSC22D1, TSLIG3A,
SALL2, NEIL3, ITGB1BP1, CDK1, LYRM2, BMP4, ERH, CCNA2, DPF3, GLMN, AC110615.1, CDKN3, F13A1, HIGD1A, CCZ1B, KIF11, IFI16, MDFI, SCHIP1, ATP5MJ, APOBEC3C, CPSF3, METTL14, MICU2, SRR,
SORBS2, SUMO1, APOBEC3G, UTP11, VCF2, MORC4, NDUFB1, SERPINA1, GINS4, C2orf76, ZBED5, TUSC1, SRSF8, GPR87, CDCA8, LSM5, RBM25, KIF18A, CDC42, SMIM11B, ATP5PF, SH2B3, SLC25A17, CCDC34, TRMT10C,
LEF1, BUB1, SPIN2B, SHROOM2, GNG11, ETV1, ZSCAN16, C14orf119, NUP133, MAD2L1, SAT1, PI4K2B, SPANXD, CNOT11, TIFA, DEPDC1B, TMT1A, PHC2, AOPEP, MND1, SNIP1, RNASEH2B, STMN1, POLR2K, CDC7,
MAGEF1, SEC31A, HMGB3, MBNL3, POLR2B, PLEKHB1, BORCS7, RBM45, LMO4, RAB38, FKBP3, YWHAQ, CASP6, GSPT2, ADIRF, S100A4, PLAAT4, GFPT2, MRPL42, UTP3, NMU, GSKIP, RHOJ, ZC4H2, KLRC2,
GTF2IP1, ACTR10, VSNL1, PRKRA, CASP3, SOCS2, CAPZA1, CH507-9B2.9, PTTG1, BCAS2, GTF3C6, PSMA5, SCCPDH, RRM1, HDHD2, KIF20A, CAMK2D, HJURP, HDAC8, IFI44, SMIM10L1, DNAJC25-GNG10, GALM, ACSS3, NET1,
COX11, WDR77, TMEM71, AARD, SNX7, PRMT6, ST20, ITGAE, SMARCA1, UHRF2, ZCCHC17, FKBP1A, UBE2T, ACTR6, GPRASP2, FAT3, KIFBP, PSME2, RNF182, SPTLC3, TP53BP2, NOX5, NDUFAF4, SRSF11, SERTAD4,
SH3BGRL, MPHOSPH6, CRYZ, YTHDF2, AKR1C1, TCERG1, SPAG16, MRPL15, ABCE1, NCAPG, HMGN3, GTF2H2B, RPF1, ZNF302, ANAPC10, MSH6, ZNF32, DCAF16, SUPT16H, TMA16, AKR1C3, S100A13, AURKA, MRPS6, TRIB2,
CAT, OASL, HLA-DRA, NRDE2, HPF1, RWDD4, LMNB1, VBP1, RP13-512J5.1, HERC5, NDUFC1, CENPU, ARMCX2, KYAT3, TDP1, SOX9, CENPA, EXOSC9, FUNDC1, PBK, USP11, ANAPC13, RWDD3, SNRNP40, UNG
